Experiment: FOXP3 DEFICIENCY MOUSE GSE35543 CREEDSID GENE 3037 DOWN
Species: Mus musculus (genes given as human orthologs)
Database: ChEA3 benchmark signatures
Content: genes that go down after a single transcription factor is knocked out, knocked down or overexpressed (GEO study)

Genes (323):
GNB4, SELENOM, VPS54, METRNL, KDF1, NEK8, LTA, PNKD, RAPGEF5, KCNK6, LDHB, SLC9B2, ANXA4, IZUMO1R, SLC22A2, PPP1R3B, CD274, ETS2, KLRG1, MS4A1, HOXB3, RBM11, RWDD2A, ARHGEF5, MYO1D,
HPSE, SLC14A1, ARL5A, LCLAT1, BAMBI, CD38, MYADM, ZCCHC18, CMTM7, PHLDA1, IL2RA, ENTPD1, CXCL11, ECM1, DUSP4, PON3, PDCD1LG2, MAP2, CISH, NIBAN1, RGS16, LAPTM4B, TNFRSF13B, ITM2A, N4BP1,
EIF4E3, TMEM154, NDRG1, CERK, PROCR, GPR65, CD200R1, ADAMTS6, ZDHHC23, FOXA1, ARHGAP20, CCR3, GUCY1B1, RAPSN, COBLL1, GAD1, TMEM158, INPP5F, CD27, CSGALNACT1, TLCD2, TMBIM1, SH3BGRL, NPAS4, PERP,
SNX13, GPR25, NUCB2, PHTF2, ATP6V0E2, STX11, AS3MT, GAS2L3, MAGEH1, XAF1, DYNLT5, AREG, POSTN, PATL2, IFT70B, SERINC5, IL10, EPCAM, LRRC61, MGST2, PPIL1, CD86, SH3RF1, KY, OCIAD2,
AXL, CAPG, TLCD5, WHRN, KRT18, HSF2, MPZL2, PRICKLE1, RNF216, TNFRSF9, GJB2, ST6GALNAC1, SNX16, AGL, TTC39C, PRDM1, RASGEF1A, MATK, HAVCR2, NOL4L, NXNL2, ALCAM, ITIH5, PHLPP1, ENDOD1,
LYRM4, GLCCI1, RHOD, CD81, ICAM1, BEX1, TNFRSF18, ACTR3B, SLC17A5, IKZF2, EVA1B, TNFRSF4, CTSH, SAPCD1, PEX11A, DNAJC12, SUOX, RASGEF1B, NEB, PLXND1, GDPD3, CYBB, TMEM51, AGPAT4, GPR83,
TCEAL8, PLEKHD1, BCL2L15, STON1, TRIB1, PDCD1, CAPSL, PCYT1A, ATP6V0D2, MYO1E, MUC1, SLC35D3, MID1, SAMHD1, DHRS3, CPM, RPS6KA1, SEC16B, SNX18, RFK, HHEX, FAM110A, GPX7, FHIP1A, CCR9,
COQ8A, CLDN25, PRDM5, SWAP70, CASP7, ITGB8, MPZL1, ADORA2A, NFIL3, EBI3, MATN2, NRP1, YPEL4, KCTD12, IFT80, RIPPLY3, TJP2, CHST15, UPP1, PTPRF, PENK, LXN, GATA3, GZMB, FGL2,
KIF13A, DDX43, ITPRIPL2, GEM, XIST, GADD45G, CD79B, CCN4, IL17RB, SOCS1, PRNP, LRRN4, PLIN2, SAMSN1, PTPRJ, NCMAP, BCL3, PALM2AKAP2, ARL6, CTLA4, NXPE4, PGLYRP1, GPR160, REL, GIMAP5,
GPR15, LGMN, RHOC, ACTG2, ITGAE, CELF5, IKZF4, RBPMS2, SLC7A10, BMPR2, CHDH, LAMC1, ZC3H12D, RIN2, TRAF4, GBP7, NID2, FAM174B, CSF1, PLS3, BIRC5, CD80, CD83, NCKAP5, CC2D2A,
GBP3, SH3GL3, TNFSF10, GRAMD1C, NRN1, CASS4, RRAGD, CACNA1S, GPRASP2, IER5L, MAGI1, ZBTB10, SCAMP1, PRG4, DEPDC1, ELOVL4, RAPH1, TGFBR1, ZC3H12C, FBXL3, KCNF1, DUSP14, HSPA2, RIPK4, SLC15A3,
NFKBIZ, CDC50B, HOXB4, NRBP2, IRF1, WLS, FAH, PTGER4, TACC2, SLC24A3, IL33R, FRMD6, MREG, SDHAF1, EPHX1, PARD6G, IRF8, TOX, ZBTB32, PIK3R3, CD72, CNKSR3, HSD3B7, TENT5A, MMD,
CCNB2, CD8B, SRC, SESN1, CCRL2, TKTL1, IFT43, MYO3B, BICD1, NAP1L3, FABP5, CSRP2, GATA1, BAIAP3, SCIN, PIM1, CCR8, CNRIP1, GPLD1, SDC4, REEP5, SNX9, DST
